Gene list: quercetin DB04216 mouse GSE38136 sample 3437
Species: Mus musculus
Database: Enrichr library Drug Perturbations from GEO
Study: GSE38136
Set type: genes differentially expressed after treatment with a drug or compound
Resource: http://www.ncbi.nlm.nih.gov/geo/

Up-regulated or higher (472):
Azgp1, Eif4a1, Kdelr2, Rbbp7, Gm10269, Ces1f, Jtb, Mt1, Rpl31-ps17, Ephx1, Acsl1, Gsk3a, Plin2, Cyp4a12a, Foxa2, Fdx1, Igfbp4, Atp5pb, Ptp4a1, Gm9790, Ywhae, Adipor2, Cyp2a12, Atp6v0c, Lrg1,
Rpl19, Rcl1, Rps27l, Etfbkmt, LOC100503721, Lifr, Gabarap, Acaa2, H2bc4, Hmgn1, Ndufb4c, Ldha, Polr2i, Acadvl, Lpin1, Cyp4v3, Tuft1, Dstn, Creld2, AI195470, Rpl10a, Gm13363, Rpl23a, Upp2, Larp4b,
C8g, Gcsh, Park7, Rpl13a, Dhrs4, Tdo2, Calr, Apoc4, Atp5po, Serpina7, Rps28, Snx3, Morf4l1-ps1, Psmb7, C1rb, Rnase4, Atp5f1b, Rida, GM3601, Morf4l2, Rps16-ps2, Alas1, Ndufb5, Cdc123, Reep6,
Chdh, Adh4, Slc17a3, 1200015M12Rik, Glyat, Lamp2, Gm3150, Sar1b, Amfr, Rpl27a, Apobec1, Maob, Fgl1, Ndufb6, Cox6c, Aox1, Nlrp12, Chchd2, Polr2l, Tmbim6, C6, Hspa1b, Cox7a2, Serpina4-ps1, Hp,
Cycs, Sod1, Stard10, Upb1, Rpl26, Glod4, Gstm1, Slc25a30, Vdac1, Pcbp1, LOC100048884, C1s1, Morf4l1, Ndufs8, Arl1, H6pd, Pomp, Higd2a, Rps10, Hspb8, Acaa1b, Rps12, Serpina3n, Rps25, Cebpb,
Bcap31, Hint1, Rps18-ps6, Ttpa, Fam47e, Cat, Vmp1, Selenow, Foxa1, C8b, Slc22a1, Gdi2, Skp1, Apoa5, Sord, Ass1, AW112010, Ndufb7, Ppib, Bhlhe40, Sds, Dcxr, Gjb1, Fah, Prdx5,
Sult2a8, Dbp, Uroc1, Rpl7, Rpl17-ps10, Cebpa, Aldh6a1, Hagh, Socs3, Id2, Sem1, Fads1, Timm23, Xbp1, Hibadh, Rps27rt, Mat1a, Ugt2b34, MARC2, Errfi1, Fh1, Rplp1, Psmd6, Ugt2b1, Hsp90aa1,
Eif5a, Arl6ip1, BC024137, Aldh1a1, Cox6a1, Cish, Vamp8, Phyh, Hspa8, Keg1, Hsd17b10, Ndufb10, Atp5f1c, Tomm20, Oat, Retreg1, C9, Ebp, Manf, Cct6a, Tspan31, Sephs2, Mrpl39, Hpn, Hsph1,
Slc38a3, Ndufa1, Otc, Ss18l2, Serpina10, Romo1, Wfdc21, Rpl38, Uqcr11, Saa2, Agmat, Ugt2b36, Saa1, Slc39a1, Cyp2a5, Ndufs3, Hspa5, Prdx1, Pcbd1, Ndufa3, Serpina6, Dnajb9, Ndufv3, Dnaja1, Cfhr1,
Rpl22, Ephx2, Atp5f1e, Mrps34, Chchd10, Atp5mc3, Rps24, Rpl17-ps9, Gm19579, Klf9, Stbd1, Cox5a, Emg1, Hsd17b4, St3gal5, Snap47, Acat1, H3f5, Bach1, 1110059E24Rik, Ddt, Hba-a2, Saa4, Bnip3, Uqcrq,
Slc27a2, Abcg2, Nudt7, Fmo1, Atp5mf, Cyp2e1, Slc25a15, Prdx6, Dusp1, Atp5me, Rpl7a, Gpx4, Serpina11, C3, Hnf4a, Ces3b, Tmem208, Dgat2, Acad11, Akr1c13, Rpl9, Ndufv2, Tcp1, Mt2, Ahcy,
Bhmt2, F9, Hadhb, Chordc1, Hspe1, Mavs, Serpina3m, Ndufb11, Hpd, Scarb2, Arg1, Gjb2, Gm8225, Psma4, Neat1, Tma7, Rps27a, Gls2, Ndufc2, Serpind1, LOC630855, Pcbp2, Mrps18c, Anapc13, Mknk2,
Oaz1, Snrpd2, Uqcr10, Creg1, Ifitm2, Cyp2d26, Psmb4, Dbi, Cxcl1, Lcat, Hnrnpk, Steap4, Atp5mj, Ptges3, Grpel1, Iscu, Cox5b, Serpina1b, Phaf1, Ndufb9, Slc25a16, Rpl41, Ugdh, Tmem256, Gpt2,
Cyb5a, Rps13, Alad, Canx, Elovl3, Fetub, Coxfa4, Phlda1, Ndufa7, Cdo1, Hhex, Igf1, BC094435, Egr1, Aadac, Serping1, Gm5805, Cfi, Plcxd2, Ndufa9, Nherf1, Eci2, Rpl37a, Rpl34, Ces1c,
Nop10, Slc25a20, Gstp1, Ei24, Foxa3, Aldh1a7, Mpc2, Glud1, Eef1b2, Tob1, Acox2, Crp, Uqcrh, Iigp1, Cfh, Cers2, Urah, Cisd1, Aass, Slc38a4, Igfbp1, Akr1c14, Agxt, Cmbl, Igtp,
Pah, Higd1c, Ndufb3, Cyp2d9, Mdh1, Adtrp, Tmt1a, Tomm6, Eif4a2, Rps15, Clu, Creb3l3, Gm6402, Hspd1, Pim3, Rps5, Rpl37rt, Rps21, Rpl35a, H2bc13, Gm12191, Hgd, Herpud1, Arhgef26, Ndrg2,
Aldh9a1, Lamtor5, Fam25a, Eci1, Etfa, Rpl36, Cd1d1, Msrb1, Pxmp2, Ugt3a2, Hbb-b1, GM20253, Atox1, B2m, Pgrmc1, Ndfip1, Rpl31-ps12, Tmt1b, Rpl32, Ugt1a10, Hadh, Alas2, Mbl2, Rps14, Crot,
Rpl39, Ugt2b5, Ech1, Cox6b1, Cyp2c50, Rnf149, Rps11, Rpl11, Rarres1, Rpl35, Ero1a, Gadd45g, Dmgdh, Cps1, Cyp2c54, Ehhadh, GM19420, Tfr2, Dcaf11, Slc37a4, Hao1, Etfb, Rpl36a, Rpl36al, Wdr45b, 1110059G10Rik,
Rpl13, Rps2, Rps29, Selenbp1, Cox4i1, Gm10221, Kdelr1, Mcm10, Cpn2, Gm12481, Gm10268, Naca, Gulo, Tspan12, Rpl18a, Irgm2, Acadm, Thrsp, Pebp1, Gsta3, Ugt2a3

Down-regulated or lower (127):
- Abcb11 (ATP-binding cassette, sub-family B member 11)
- Acsl5 (acyl-CoA synthetase long-chain family member 5)
- Actb (actin, beta)
- Afm (afamin)
- Agpat2 (1-acylglycerol-3-phosphate O-acyltransferase 2)
- Agt (angiotensinogen)
- Ahsg (alpha-2-HS-glycoprotein)
- Akr1c6 (aldo-keto reductase family 1, member C6)
- Alb (albumin)
- Aldob (aldolase B, fructose-bisphosphate)
- Ambp (alpha 1 microglobulin/bikunin precursor)
- Angptl3 (angiopoietin-like 3)
- Angptl8 (angiopoietin-like 8)
- Apoa1 (apolipoprotein A-I)
- Apoa2 (apolipoprotein A-II)
- Apoa4 (apolipoprotein A-IV)
- Apob (apolipoprotein B)
- Apoc1 (apolipoprotein C-I)
- Apoc2 (apolipoprotein C2)
- Apoc3 (apolipoprotein C-III)
- Apoe (apolipoprotein E)
- Apoh (apolipoprotein H)
- Aqp8 (aquaporin 8)
- Arrdc3 (arrestin domain containing 3)
- Tat (tyrosine aminotransferase)
- Atp5f1d (ATP synthase F1 subunit delta)
- Bcl6 (B cell leukemia/lymphoma 6)
- Bdh1 (3-hydroxybutyrate dehydrogenase, type 1)
- Bhmt (betaine-homocysteine methyltransferase)
- C2 (complement C2)
- Ca3 (carbonic anhydrase 3)
- Cks2 (CDC28 protein kinase regulatory subunit 2)
- Coq8a (coenzyme Q8A)
- Cyp2c39 (cytochrome P450, family 2, subfamily c, polypeptide 39)
- Cyp2c70 (cytochrome P450, family 2, subfamily c, polypeptide 70)
- Cyp2d10 (cytochrome P450, family 2, subfamily d, polypeptide 10)
- Cyp2f2 (cytochrome P450, family 2, subfamily f, polypeptide 2)
- Cyp3a11 (cytochrome P450, family 3, subfamily a, polypeptide 11)
- Cyp3a25 (cytochrome P450, family 3, subfamily a, polypeptide 25)
- Cyp4f14 (cytochrome P450, family 4, subfamily f, polypeptide 14)
- Depp1 (DEPP1 autophagy regulator)
- Eef1a1 (eukaryotic translation elongation factor 1 alpha 1)
- Elovl5 (ELOVL fatty acid elongase 5)
- Eno1b (enolase 1B, retrotransposed)
- Fabp1 (fatty acid binding protein 1, liver)
- Fasn (fatty acid synthase)
- Fga (fibrinogen alpha chain)
- Fgb (fibrinogen beta chain)
- Fgf21 (fibroblast growth factor 21)
- Fgg (fibrinogen gamma chain)
- Ftcd (formiminotransferase cyclodeaminase)
- G0s2 (G0/G1 switch gene 2)
- G6pc1 (glucose-6-phosphatase catalytic subunit 1)
- Gapdh (glyceraldehyde-3-phosphate dehydrogenase)
- Gc (vitamin D binding protein)
- Gclc (glutamate-cysteine ligase, catalytic subunit)
- Rgs16 (regulator of G-protein signaling 16)
- Gm16374 (predicted pseudogene 16374)
- Gm4076 (predicted gene 4076)
- Gnmt (glycine N-methyltransferase)
- Gpx1 (glutathione peroxidase 1)
- Hacl1 (2-hydroxyacyl-CoA lyase 1)
- Hal (histidine ammonia lyase)
- Hamp2 (hepcidin antimicrobial peptide 2)
- Hpx (hemopexin)
- Hsd11b1 (hydroxysteroid 11-beta dehydrogenase 1)
- Igfbp2 (insulin-like growth factor binding protein 2)
- Inmt (indolethylamine N-methyltransferase)
- Insig2 (insulin induced gene 2)
- Itih2 (inter-alpha trypsin inhibitor, heavy chain 2)
- Khk (ketohexokinase)
- Lgals9 (lectin, galactose binding, soluble 9)
- Lipc (lipase C, hepatic type)
- LOC100044627
- LOC100503055
- Mug3-ps (murinoglobulin 3, psuedogene)
- Mup10 (major urinary protein 10)
- Mup3 (major urinary protein 3)
- Mup7 (major urinary protein 7)
- Ndufa13 (NADH:ubiquinone oxidoreductase subunit A13)
- Ndufa8 (NADH:ubiquinone oxidoreductase subunit A8)
- Nfil3 (nuclear factor, interleukin 3, regulated)
- Nr0b2 (nuclear receptor subfamily 0, group B, member 2)
- Hrg (histidine-rich glycoprotein)
- Osgin1 (oxidative stress induced growth inhibitor 1)
- Paqr9 (progestin and adipoQ receptor family member IX)
- Pdia3 (protein disulfide isomerase associated 3)
- Pdia6 (protein disulfide isomerase associated 6)
- Plg (plasminogen)
- Pnpla7 (patatin-like phospholipase domain containing 7)
- Rbp4 (retinol binding protein 4, plasma)
- Ppp1r3b (protein phosphatase 1, regulatory subunit 3B)
- Ppp1r3c (protein phosphatase 1, regulatory subunit 3C)
- Prkd3 (protein kinase D3)
- Pygl (liver glycogen phosphorylase)
- Pzp2 (PZP alpha-2-macroglobulin like 2)
- Rnf125 (ring finger protein 125)
- Rpl14-ps1 (ribosomal protein L14, pseudogene 1)
- Rpl24 (ribosomal protein L24)
- Rpl3 (ribosomal protein L3)
- Rpl4 (ribosomal protein L4)
- Rps3a1 (ribosomal protein S3A1)
- Sc5d (sterol-C5-desaturase)
- Scd1 (stearoyl-Coenzyme A desaturase 1)
- Sec14l2 (SEC14-like lipid binding 2)
- Selenop (selenoprotein P)
- Serpina1a (serine (or cysteine) peptidase inhibitor, clade A, member 1A)
- Serpina1c (serine (or cysteine) peptidase inhibitor, clade A, member 1C)
- Serpina3k (serine (or cysteine) peptidase inhibitor, clade A, member 3K)
- Serpinc1 (serine (or cysteine) peptidase inhibitor, clade C (antithrombin), member 1)
- Serpinf1 (serine (or cysteine) peptidase inhibitor, clade F, member 1)
- Slc10a1 (solute carrier family 10 (sodium/bile acid cotransporter family), member 1)
- Slc25a47 (solute carrier family 25, member 47)
- Slc27a5 (solute carrier family 27 (fatty acid transporter), member 5)
- Acat2 (acetyl-Coenzyme A acetyltransferase 2)
- Srebf1 (sterol regulatory element binding transcription factor 1)
- Srsf5 (serine and arginine-rich splicing factor 5)
- Me1 (malic enzyme 1, NADP(+)-dependent, cytosolic)
- Trf (transferrin)
- Tsc22d1 (TSC22 domain family, member 1)
- Ttr (transthyretin)
- Tuba4a (tubulin, alpha 4A)
- Tubb2a (tubulin, beta 2A class IIA)
- Txnip (thioredoxin interacting protein)
- Ubb-ps (ubiquitin B, pseudogene)
- Ubc (ubiquitin C)
- Uox (urate oxidase)
